MTA1
Homo sapiens, Harmonizome dataset LINCS L1000 CMAP CRISPR Knockout Consensus Signatures

metastasis associated 1. This gene encodes a protein that was identified in a screen for genes expressed in metastatic cells, specifically, mammary adenocarcinoma cell lines. Expression of this gene has been correlated with the metastatic potential of at least two types of carcinomas although it is also expressed in many normal tissues. The role it plays in metastasis is unclear. It was initially thought to be the 70kD component of a nucleosome remodeling deacetylase complex, NuRD, but it is more likely that this component is a different but very similar protein. These two proteins are so closely related, though, that they share the same types of domains. These domains include two DNA binding domains, a dimerization domain, and a domain commonly found in proteins that methylate DNA. The profile and activity of this gene product suggest that it is involved in regulating transcription and that this may be accomplished by chromatin remodeling. Two transcript variants encoding different isoforms have been found for this gene. [provided by RefSeq, Feb 2011] (NCBI Entrez Gene Database, 9112)

Link: https://ncbi.nlm.nih.gov/gene/9112
Set type: gene perturbation
Association: gene-gene associations by differential expression of gene A following perturbation of gene B
Measurement: gene expression by L1000 assay

Increased expression (249):
DNAJA3, MT2A, MT1H, NFATC3, ASS1, MBD1, S100A10, MT1HL1, RBM34, RBMS1, MAGEA3, AKAP8, IFI16, ASAP1, MT1G, ANXA3, CHAC1, MT1E, ADGRL2, CAV1, TNNC1, BST2, NR4A2, IER2, CITED2,
DKK1, SLC6A14, ISG15, FABP4, RSL1D1, AKR1B10, PSAT1, CAV2, SLC16A1, IFIT3, ADGRG2, MT1F, FHL1, IL32, DMD, MYBPC1, MT1X, CXCL8, BMP2, TNFSF10, HSPB8, SST, NCOA3, MYO1C, HACD3,
IFI44L, CD55, ACTA1, EIF5B, MXI1, CA2, CRYAB, ANXA1, TENT5A, ESYT1, STOM, KLF7, TAC1, HACD2, TTN, BCAT1, IGF2BP3, ERAP2, SOAT1, SFRP1, STC2, SPRR2B, PHLDA1, KDM3A, HAPLN1,
MAGEA12, HERC5, AKAP12, HAL, SP140L, OASL, LRRFIP1, GNS, CEACAM1, MYL2, FZD6, MKNK2, ID1, RBM26, IFI44, HSPD1, FBXL12, SLC35G2, CNOT4, COPA, LCP1, FLNA, ANXA5, SHCBP1, SET,
TCTA, MVP, PDE8A, TMCC1, IL1R2, ERGIC2, SULT1C2, SNAPC1, TLE4, ANXA2P2, YIPF5, NEK7, LY6D, INHBE, PPP2R3A, GNAI1, MAGEA4, IKBKE, ODAM, MTUS1, FOXO1, SRSF1, NID1, PIK3CD, PRPF4,
GOLGB1, PPFIA1, TM4SF1, CALB1, DDIT3, AMOTL2, SGK1, XPOT, TRIM22, DNAJC10, DLX2, TLR4, CARD10, APOBEC3A, TAX1BP1, CHEK2, BCAP31, HOMER1, MACF1, IFI27, HSPA1A, ELF1, LMO2, FGF2, GRK5,
AIM2, ZHX2, SLN, CRIM1, ABI2, ZMYND8, XAF1, ZBTB35, CXCL5, PTGER4, TMBIM6, MMP2, CDIPT, ELANE, MYOT, ALDH7A1, FLRT3, PTPRM, GATM, EDNRB, FNBP4, TUFT1, CCNA1, KLHL41, GCH1,
MYL1, PTK2, PPARG, USP15, JAK1, KIF2C, ACTB, RAB11FIP1, ANXA2, LGALS3BP, ADM, HTATIP2, SP100, WARS1, CAPRIN1, CTSC, UBE2H, CNPY2, GLS, AOPEP, GOLM1, VLDLR, MAP3K7CL, DEFB4A, POSTN,
SAMD9, MAN2A1, DEFB1, EFEMP1, NIBAN1, CDKN1A, CFD, EIF1AY, HSP90B1, FADS3, HPD, ABCC1, ZNF200, UBE2E3, VPS72, ZFAND5, GCC2, PDHX, CASP8, CHGB, MAGEA11, FGFR1, GAB2, MMP7, LAMA3,
TKTL1, SLC7A11, ARFGEF2, RBBP7, CLIP1, MYOZ2, BIRC3, PIAS1, MAOB, ABHD4, STAT6, EHHADH, PCSK5, HECA, IL36G, FXYD5, MAGEA1, PLEKHA1, CARMIL1, ASNS, TEK, LRRN3, OFD1, TIGAR

Decreased expression (248):
MAP7, SPRED2, SERPINF1, WDR7, MMP9, SFRP4, TPSAB1, CD9, LTF, FASN, COPS7A, NVL, DEGS1, AGR2, APOD, CXCL9, CILP, NID2, HTRA1, PTK2B, PTPRD, PDGFRA, LPAR1, TRIB2, DDAH1,
MBL2, JCHAIN, METRN, SNAI2, SPARCL1, CLGN, CD320, LRRC15, SLC44A4, LCN2, AEBP1, HLA-DQA1, PLAT, SMYD3, GLUL, ELOVL5, FGFR3, MSMB, S100A8, IPO13, RRAGA, RNASE1, FCGBP, HSD17B8, SCG5,
MLF1, MARCKSL1, CAPN1, NR2F1, VCAM1, RARRES1, EHF, TNFRSF17, CDH1, MYO1D, GFAP, MLPH, CEL, CREBL2, RTN1, MPC2, CTSK, KCNN2, PLA2G7, PLXNC1, PDGFRL, ARHGAP22, GUCY1B1, RAMP1, GUCY1A1,
GJA1, CCL19, SH3BGRL, TDO2, KRT19, TCF4, ICA1, COLEC12, DCN, CUX2, LSP1, SPON1, LAMP5, GPX1, AKR7A2, PDLIM3, TOX3, MUC4, ASPN, NPC2, RNASE6, COL16A1, SLC14A1, RAPSN, ALDH2,
RNF144A, DNAJC12, CDH3, CDH11, CHIC2, NKX3-1, SNCA, TNFAIP6, SPRY4, CHKB, RAB25, OLFM4, DHCR24, NBL1, CLDN3, GAS6, HLA-DQB2, MS4A6A, INHBA, TMEM158, ADGRF5, ZIC1, EFHD2, COL7A1, KRT5,
PRG2, GALNT1, TBC1D9, PTN, BPHL, REG1B, NINJ2, LSM2, CD37, KRT15, ITM2C, AMD1, NPTX2, MZB1, KIAA0930, RIPK4, NUDT3, ARL4C, HNRNPL, SATB2, CLDN4, TLN1, CTSD, S100A14, COMP,
CD38, PRKAR2B, PLAAT4, PTP4A2, NPEPL1, SPINT2, EML3, MYCL, MREG, GADD45A, SELENOP, PLXDC1, ETS2, ANXA6, DACT1, IFT27, OLFML2B, HMGA1, CENPU, MAP3K5, ABCA2, GSTO1, CCND2, SPRY1, DPYSL2,
CTSZ, SERPINI1, HMGB3, MRPL12, LGALS2, CRYM, DIPK1A, MUC2, CPSF4, PTMS, SRPX, DEFA4, TXNL1, ANTKMT, CD7, PERP, ARHGEF9, BPI, DPM3, S100A4, COL10A1, FTH1, IRF6, ST18, NXN,
MAP2K2, GPNMB, BCL7A, ELN, PEX7, BASP1, FJX1, TPPP, ESR1, COL6A2, PRRC2A, CLCA1, SYNE1, TPPP3, SLC1A1, OGDH, PLGRKT, LYRM4, ARL3, CCNF, THBS1, KRAS, PAEP, DSP, LMNA,
CLDN7, FAAH, SHOX2, BGN, FOXA1, APOC1, KIAA0040, CEACAM8, HOPX, STEAP1, GLO1, GAS1, QPCT, TFF3, SDC1, LOXL1, SH3GLB2, EPHX1, CSTA, PLEKHF2, FLOT1, PPP3CB, ATP2C2
